# CPC006 CORL23 6H-ski ii-40.0

Organism: Homo sapiens
Source: Enrichr library LINCS L1000 Chem Pert
Set type: genes differentially expressed after treatment with a drug or compound
Resource: https://clue.io/

Up-regulated or higher (97):
AASS, ABR, ADH5, AKAP8L, ALDH6A1, ALDH7A1, ALDH9A1, ALDOA, ALDOB, AMZ2, ANK1, AP3S2, ASCC3, ASGR2, ASRGL1, ATP2C1, B3GALT1, BNC2, BRCA2, C5, CAPRIN1, CASKIN2, CAT, CCKAR, CCL25,
CCR3, CD68, CDHR1, CEP97, CHRNG, CLEC11A, CLEC1B, CLEC2B, CLSPN, CRBN, CREB1, CRYZ, CYP1A2, CYP2E1, DAZAP2, DIAPH2-AS1, DICER1, DMAC2, DNAH3, DNAJC22, DTL, DUSP6, EDA, EEF1D, ELAVL1,
ERG, FOXC2, FUBP1, GAPDH, GATA3, GNA11, GNL3L, GPATCH8, HSF4, HSP90B1, HSPH1, IGHM, IL27RA, INF2, ING1, IRS4, ISYNA1, JUN, KNL1, MELK, MISP, NPRL3, NR0B1, NR0B2, OXSM,
PAIP1, PHGDH, PMM2, POLR1HASP, PRDX3, PTK2B, SMG7-AS1, SPATA6, ST8SIA2, SYNGR3, TCP11L1, TMEM258, TSR3, UBQLN2, UTP25, WASHC3, ZNF839, ZNHIT1, ZNRF4, ZP2, ZPBP, ZRSR2

Down-regulated or lower (59):
ABHD2, ACOX1, ADCK2, ALDH18A1, ALDH1A2, AP1M2, APOOL, ATF5, ATG9A, ATP2B1, ATXN2L, BMP7, CBFA2T2, CCHCR1, CEP72, CNIH1, CPSF7, CREB3L1, DAXX, DNASE1L2, DNPH1, DPT, DPY19L2P2, DSN1, DTNA,
DTX2, DYRK1B, DYRK2, ECPAS, EGFR, EPAS1, GABBR2, GM2A, GTF2E2, HAVCR1, ID4, IFT81, IL22RA1, IPO7, IREB2, ITCH, KAZALD1, KCND3, KIAA0319L, KNOP1, LSM14A, MAB21L1, NRSN2, OR10J1, OR7A5,
PGGT1B, PPP2R5A, RAB3GAP2, RPS16, SCRN1, TAPBPL, TCF12, TES, YRDC
